Organism: Mus musculus
Source: Enrichr library HDSigDB Mouse 2021
Set type: gene signatures collected for Huntington's disease research
Resource: https://www.hdinhd.org/

Genes (226):
Acsl1, Adgrl3, Adipor1, Anapc1, Ankmy2, Arcn1, Arhgap21, Arhgef7, Asah1, Asns, Atg4b, Atp6ap1, Bcas3, Bcat1, Cab39, Cand1, Cbx3, Cby1, Cdadc1, Cfap43, Cfap69, Chmp3, Cit, Clip3, Clns1a,
Commd9, Copz1, Coq9, Cplx3, Crat, Crlf1, Csad, Dctn5, Ddb1, Derl2, Dgke, Dhrs4, Dhx15, Dhx16, Dhx35, Dlat, Dld, Dnajc6, Dolpp1, Drg2, Dusp8, Ech1, Eif5a, Elmo1, Exoc2,
Ezh1, Fam234a, Fam91a1, Fbp1, Fbp2, Fbxl6, Fbxo2, Fgf1, Fzd1, Galnt12, Gatd1, Git2, Glg1, Gnb5, Gpr155, Gpt, Grb14, Gria3, Grm1, Gsta13, Gstz1, Hic2, Hmgcr, Hps3, Hspe1-rs1,
Igsf9b, Ilf3, Inpp1, Itfg1, Itprid2, Jmjd6, Kcnj3, L2hgdh, Lamp2, Lamtor4, Lars2, Lonrf3, Lrp5, Lrrc57, Lrrc59, Ltn1, Mafk, Mageh1, Maoa, Maob, Map2k2, Map4k5, Map7d2, Mapk3, Mgat1,
Mical3, Mink1, Mlec, Mob2, Mrps18a, Mrps31, Mtch2, Mturn, Myo1d, Nans, Napg, Nbr1, Ncoa4, Ndrg3, Ndufaf4, Nedd4, Nenf, Nol3, Nrbp2, Nudcd1, Numa1, Nxf1, Nxn, Nxt1, Ociad2,
Oga, Pank2, Pard6b, Pcbp3, Pdhx, Pdpr, Pfdn6, Pfn1, Phf1, Phka2, Phyhd1, Pik3r1, Pik3r5, Plekho2, Plp1, Plxna1, Pofut4, Pon2, Ppp2r5a, Prcp, Prdx1, Prdx3, Prex1, Prr5, Prrc2c,
Ptcd1, Ptpmt1, Pts, Pus3, Qrsl1, Rab11a, Rab11b, Rab26, Rab36, Rad1, Rbfox3, Rbm12, Rbmxl1, Rft1, Ric8a, Rpgrip1l, Rpl13a, Rpl31, Rpl6, Rps26, Rps6ka5, Rtca, Rtn4rl1, Ruvbl1, Sacs,
Scrn3, Scyl2, Sde2, Sdhb, Sepsecs, Sh3rf1, Slc17a7, Slc25a4, Slc30a1, Slc4a1ap, Smc3, Smndc1, Sms, Snrpd3, Spi1, Ssb, Stk24, Stxbp3, Sult1a1, Susd6, Syn2, Synpr, Syt3, Tbc1d32, Tet2,
Tfrc, Thap11, Timm50, Tlr2, Tmem120a, Tob2, Tram1, Tsen54, Tspoap1, Uba6, Ublcp1, Ubtd2, Ubxn7, Uhrf2, Usp11, Usp47, Vamp5, Vat1, Vdac2, Vdac3, Vps26c, Vstm2b, Wnk3, Xpnpep1, Yars2,
Zcchc10

Gene list: Up-regulated Soluble Proteins In Hippocampus Of 8 Wk R6/2 Mice PXD004973
